Fludrocortisone Acetate-125 mg/kg in CMC-Rat-Liver-5d
Rattus norvegicus, Enrichr library DrugMatrix

Set type: genes differentially expressed in rat or human cells and tissues after a compound
Resource: https://ntp.niehs.nih.gov/drugmatrix/

Up-regulated or higher (290):
Agt, Myo1b, Serpina11, Cox5a, Nherf1, Pex11a, Cdc50a, Sec22b, Sdf2l1, Slc25a3, Orm1, Cdh17, Sumo3, Tmed9, Rab5if, Gnpnat1, Zfp354a, Mcee, Cyp2c22, Haao, Sdhb, Stag1, Plpbp, Cidea, Cyp3a18,
HIAT1, Tmem86a, Scarb1, Proc, Sec11a, Azgp1, Atp5mc3, Adi1, Psme4, Odc1, Mgat2, Cipc, Rapgef4, Plpp3, Tspan31, Pdia3, Cideb, Nqo1, Ak3, Txn1, Slc27a2, Akr7a3, Ldhal1, Rnf139, Exosc5,
Apoc1, Tmed7, Yme1l1, Scp2, Gpat4, Ece1, Slc22a1, Stat3, Gnmt, Emc3, Oas1k, Ivns1abp, Klf9, Dnajc3, Smpd1, Cdo1, Mtch2, Vdac3, Rbp1, Cdv3l1, Hmgn1, P4hb, Havcr1, Mgat4b, Rpl10,
Cavin3, Isyna1, Abcc2, Vps51, Erlin1, Gys2, Atp5mc1, Gclm, Ube2l6, Kynu, Usp18, Pxmp4, Mrpl16, Atp5f1d, Rnf10, Herpud1, Nrbp2, Gdi2, Ppp1r3c, Dsp, Ephx2, Ube2j2, Adora3, Taldo1, Uox,
Epcam, Pcca, Vkorc1, Acads, Zeb1, Laptm4b, Perp, Acox2, Mpc1, Cebpa, LOC679725, Pdlim1, Psma1, Arf4, Serp1, Sds, Echs1, Inpp5b, Ugdh, Tmed2, Uso1, Glul, Bag3, Serpina3c, Numb,
Dnpep, Myadm, Wbp1l, Slc2a2, Hsd17b2, Dgat2, Dio1, Cpt1a, Usp2, Stt3b, Mtarc1, Apoa1, Cycs, Nnt, Acsl4, Pcsk6, Ciapin1, Tgoln2, Gamt, Pttg1ip, Rdh16, Ssr2, Rab11fip5, Derl1, Pdia4,
Plpp5, Ppcs, Jade1, Klc4, Cib1, Cyp2e1, Dpyd, Cox7b, Cxxc5, Tmem38b, Sec23b, Atosb, A2m, Trappc13, Cyp4a8, Stradb, Ndufb11, Maob, Fmo3, Emc10, Lcat, Acadl, Ldha, Itih3, Hadh,
Rraga, Cdh1, Rheb, Tfrc, Ahcy, Rab29, Rbm10, Eif4ebp1, Dnajb9, C13h1orf115, Atp5f1c, Enpp2, Nploc4, Furin, Hpn, Mtus1, Serpina3n, Dusp7, Pck1, Smad5, Hprt1, Serpina3m, Degs1, Mal2, Mat1a,
Creld2, Bckdk, Ftcd, Fndc3b, Canx, Nr1d2, Selenof, Slc40a1, Gbe1, Cyb5a, Tmem205, Ptgis, Pdk2, Ethe1, Cltc, Arl8b, Kdelr2, Dstn, Abcb11, Sec11c, Bri3, Vmp1, Slc37a4, Use1, Cul3,
Smim14, Irf7, Pnpla2, Pecr, Rpl39, Yipf5, Retreg1, Calm3, Pcbp1, Foxa3, Lamp2, Tmed10, Slc22a18, Dmgdh, Rab11a, Mcl1, Cyp1a2, Pigr, Hp, Spcs3, Ube2g2, Irak1, Acaca, Acp2, Aadac,
Sephs2, Prkar2a, Pc, Hspb8, Cyp4f6, Mrpl43, Vtn, Ube2b, Cyp7a1, Cyp3a23-3a1, Cert1, Nupr1, Slc25a25, Nr1i2, Nek7, Ppa1, Sdhd, Tmem14c, Bsg, Fkbp11, Zfand6, Ubl3, Ndufa5, Reep6, Abhd2,
Pfkfb1, Ppif, Serping1, Sult1a1, Manf, Ssr3, Tspan12, Eif2s1, Cyp2f4, Hsd17b6, Fkbp5, Park7, Hacl1, Cks1b, Hmga2

Down-regulated or lower (310):
Abca8a, Abhd14b, Acaa2, Acadm, Acadvl, Acly, Acox1, Acsl1, Acss2, Acta2, Adh1c, Adtrp, Agxt2, Aif1, Akr1c14, Akr1d1, Alad, Alb, Aldh3a2, Aldh6a1, Amacr, Anapc11, Ang, Aox1, Apoa2,
Apoe, Arap1, Arf5, Arhgap8, Aspg, Atf3, Atp5mf, Atp6v0b, Avpr1a, Baat, Bach1, Bckdhb, Bmal1, Btf3, C1qa, C1qb, C1qc, C1s, C3, C4bpa, C9, Ca3, Carhsp1, Ccdc80, Ccl6,
Cd14, Cd74, Cela1, Cept1, Ces1c, Ces1e, Cfi, Cisd1, Clec4f, Clpx, Clu, Cmbl, Coa5, Comt, Cp, Cpb2, Cpn1, Cpq, Crot, Csrp1, Cth, Ctsc, Ctsl, Cuta, Cxcl12,
Cxcl9, Cyp2a2, Cyp2c11, Cyp2c6, Cyp51, Cyp8b1, Dcxr, Ddc, Depp1, Dnase1l3, Dpys, Dram2, Dus1l, Dusp3, Ebp, Echdc1, Eci3, Eef1b2, Ehhadh, Eif5, Enc1, Enpp3, Ephx1, Etfb, F5,
Fabp1, Fabp7, Fads1, Fads2, Fah, Fahd2a, Fam162a, Fasn, Fcgrt, Fcna, Fetub, Fgb, Fmo1, Fmo5, G6pc1, Gadd45a, Gc, Gck, Gckr, Gclc, Gjb1, Glod5, Grhpr, Gsta2, Gsta3,
Gstt3, Hacd2, Hadhb, Hal, Hao2, Hhex, Hmgcs1, Hnrnpm, Hrg, Hsbp1, HSD3B, Hspa8, Hspe1, Iah1, Icam1, Idi1, Il33, Inhbe, Inmt, Insig2, Isca2, Itih4, Jchain, Jtb, Klkb1,
Kmo, Ldhd, Lgals8, Lipc, LOC100910973, LOC120101643, LOC302085, LOC366772, LOC685548, Lrp1, Macrod1, Map2k5, Mbl1, Mgmt, Mgst1, Mif, Mrpl30, Mrpl9, Mrps16, Mrps35, Msmo1, Mst1, Mtarc2, Ndufa3, Ndufb10,
Ndufb5, Ndufb8, Ndufs2, Nfe2l2, Nit2, Nlgn2, Nme2, Notch2, Npc2, Npm1, Nptxr, Nr1h3, Nrep, Nsdhl, Osgin1, Otc, Pabir1, Pacc1, Pah, Papss2, Pbld1, Pccb, Pdk4, Pemt, Pfdn1,
Pfdn5, Pgam1, Pgk1, Pgrmc2, Phb2, Phlda3, Pitpnb, Plaat3, Plac8, Plg, Plk2, Pmvk, Pnrc1, Pon1, Popdc2, Ppdpf, Prph, Psmb10, Psme1, Psmg1, R3hdm2, Rab17, Rab38, Ran, Rarres2,
Rcbtb2, Rcl1, Rdh7, Reln, Retsat, RGD1309362, RGD1561181, RGD1564906, RGD1565157, Rida, Rnase4, Rnls, Rpl10a, Rpl12, Rpl21, Rpl23, Rpl29, Rpl32, Rpl35a, Rpl6, Rps17, Rps19, Rps3a, Rps5, Rps6,
Rps8, RT1-Da, Sc5d, Sccpdh, Sdc2, Selenbp1, Selenop, Serpina10, Sigmar1, Slc19a2, Slc22a7, Slc6a13, Slc7a9, Slpi, Snrpel1, Snw1, Sod1, Sparc, Spp2, Srd5a1, Ssna1, St3gal6, Stac3, Stard10, Steap3,
Stmn1, Stmp1, Sub1, Suclg1, SULT1C1, Sult1e1, Sult2a1, Tacr1, Tbca, Timm8a1, Tmbim6, Tmem254, Tmem256, Tmem97, Tpt1, Tsc22d1, Tsen34, Tst, Ttn, Tuba1b, Tubb4b, Tubb5, Txnip, Tyrobp, Ubqln1,
UGT1A6, Ugt2b15, Upb1, Uqcrh, Urah, Urod, Wfdc2, Xpc, Xylb, Znrf1
